Gene set: meptazinol-4774
Species: Homo sapiens
Database: Harmonizome dataset CMAP Signatures of Differentially Expressed Genes for Small Molecules
Set type: small molecule perturbation
Association: gene-small molecule associations by differential expression of gene following small molecule perturbation
Measurement: gene expression by microarray

Increased expression (99):
SFTPB RANBP1 STX7 ICA1 FAM76A PLEKHG3 SLC12A4 TDRD1 CGA SLA FH CEP162 ZNF652 SBNO1 TAAR3P ZNF440 PUM1 IGHA1 FEZ2 INHBE VIPR1 TBC1D19 B4GALT1 SYN3 OLFML2A
MON2 KIT RABEP1 GUSBP3 PAPPA2 SNCG OR1D2 STK3 APBA2 GFI1 LDHB ST7 ALDH6A1 ELP6 CD46 CACNB1 IDI2-AS1 KCNN2 DOP1B MID1 FUT3 NEDD4L CLGN BTN2A2 SERGEF
HSPA12A PEX11A ETAA1 ITGA6 IGLL1 SAFB2 LTC4S ERCC2 CRHR1 SLC35F5 ARHGAP44 CMKLR2 DGKE B3GNT2 TENM4 HOXC5 REM1 FRMPD1 CLDND1 SCYL2 MMP16 VARS1 PTBP3 DCAF13 KIDINS220
HBEGF KCNJ15 PPP2R3B NUDCD3 CFLAR BTRC HERC4 GSPT1 VPS13D WNT5A CEACAM7 MARK4 ZNF44 KLHL20 PRIM2 ZNF141 EPHB2 SNN LRRN3 COL1A1 LDHAL6B ZBED4 ADAM10 MCF2L

Decreased expression (98):
ABLIM3, ANKZF1, ARHGEF10L, ASPSCR1, BATF, CAPN15, CDC37, CENPO, CIC, CLDN4, CLIC3, CLN6, CORO1A, CTAGE9, CUEDC1, DEAF1, DOC2A, DPM2, DSCAM, ECHDC2, EDC4, EEF2KMT, EGLN2, FKBP10, FLJ22184,
GATB, GCHFR, GIT1, GNL1, GRB7, GTF3C5, H1-4, ID1, IFIT1, IFT56, IQSEC2, IRF1, IRF2BP1, ITGA3, JUNB, KLHL26, KMT5A, LAMA3, LGALS3BP, LRRC61, LYPLA2P1, MACROH2A2, MNX1, MON1B, MPDU1,
MRNIP, MVD, MYO1E, NALF2, NRTN, NSD1, NTHL1, OR7E156P, OTUD3, PARD6A, PCBP4, PIGQ, PLCB3, PPAN, PRKX, PRR14L, PTCD2, RHBDD3, RPL23AP32, RPS6KA1, S100A2, S100A6, SAMD9, SDC3, SETD1A,
SH2B3, SLC27A5, SLC9A1, SLC9A8, SOX12, STEAP4, TAB1, TDRD12, THOP1, TIMM17B, TMEM51, TMEM53, TRIM25, TSGA10, TTBK2, UNC119, VGF, WDR18, WRAP73, ZBED1, ZDHHC14, ZNF134, ZNF34
